LJP005 BT20 24H-NVP-BEZ235-10
Homo sapiens, Enrichr library LINCS L1000 Chem Pert

Set type: genes differentially expressed after treatment with a drug or compound
Resource: https://clue.io/

Up-regulated or higher (114):
FOXN3 CDKN1B HECA RB1CC1 GLUL MT1E IFI30 SPOCK1 SPRY1 CYTH1 H1-2 SLC1A1 TOB1 INSR SELENOP GPM6B LYZ SAT1 MT1H SOX4 CTSA ADO RALGDS CD74 BEX1
CELF2 KLHL24 RAMP1 MAFB DHRS3 MTSS1 KCNMA1 RGL1 GPR37 H1-0 FAM8A1 ERBB3 SNHG32 RETREG2 BHLHE41 IRS2 GRN MT1F SMAD3 IGF2BP2 GAB2 RTN2 SGK1 PIK3IP1 IKZF1
TRBC1 JAM3 MT1G LRP10 LXN DSP WDTC1 GAA NIBAN1 PLCB1 SOS2 HMOX1 MXI1 PKIG PER2 C2 CEACAM6 WIPI2 SECISBP2L JADE2 TXNIP CBX7 HLA-DRA BACE2 TPP1
KLHDC2 HLA-DPA1 ZNF184 N4BP2L1 IDS DNAJB2 SPOCK2 MAFF PTPRC CCN2 IGF2BP3 STON1 LPAR6 CEMIP MT1HL1 IFRD2 ALDH1A3 AZGP1 ABHD4 GPR137B MAN2B1 KCNJ2 CD55 HBP1 GADD45B
CDK19 CXADR SQSTM1 CHN2 LMO2 H2AC25 COL11A1 NPC2 YPEL5 TACC1 FOXO4 EGR1 WASHC4 F13A1

Down-regulated or lower (96):
CDC42, PYCR1, HILPDA, SNRNP25, PFN2, BNIP3, SLC2A1, CYB5A, SERPINB5, FOLR1, DNM1L, CTPS1, HPGD, LOC100505650, TYMS, SKP2, TUBB, SNRPE, EED, MCM3, MUC5B, TMEM109, CDKN2A, SLPI, P4HB,
CD36, ITGB1BP1, CKS1B, POP5, CDC6, CA12, PSAT1, GAL, SFN, MYCBP, NME1, ATP1B1, FADS1, PGM1, IARS1, YWHAE, SNRPF, PGAM1, SCGB2A1, RRM2, CASK, NRIP1, FEN1, PPARG, HPRT1,
CDC25A, CYB561, PCNA, GRIA2, CDK2AP1, PLOD2, AMIGO2, HSPA8, TCL1A, MRPL12, PCOLCE2, CALR, PNP, FABP5, MMP12, MYBL2, ACAT2, SLC16A7, LIG1, NOLC1, NPR3, TLCD3A, MCM10, EIF1AX, CDK4,
STRA13, CD24, EMX2, ADGRG2, KRT6B, RAN, LMNB1, AKR1C2, LDHB, AKR1B10, NDUFB2, MALL, SNRPD1, S100A2, FASN, CSE1L, FABP4, BASP1, ENO1, TUBB6, MAP1B
